# LJP005 A375 24H-CGP-60474-0.04

Organism: Homo sapiens
Source: Enrichr library LINCS L1000 Chem Pert
Set type: genes differentially expressed after treatment with a drug or compound
Resource: https://clue.io/

Up-regulated or higher (44):
ATF3 BEX4 BTG2 CA12 CCL20 CCNA1 CDKN1A CHI3L1 DDB2 DEPTOR DYRK3 ECHDC2 EEF1A2 EGR1 ENO2 FDXR FHL2 GADD45A GDF15 GPC1 GREB1 HMOX1 IER5 LOC100505650 MMP7
MYC NUDT9 NUPR1 PEG3 PRKCQ RRS1 RSL1D1 SCG5 SERPINE1 SLC2A10 TFPI2 TIPARP TNFAIP8 TPP1 TRAPPC6A TRIM22 WT1 XIST ZMAT3

Down-regulated or lower (57):
- MKI67 (marker of proliferation Ki-67)
- JUP (junction plakoglobin)
- SMYD2 (SET and MYND domain containing 2)
- NFIB (nuclear factor I B)
- IL13RA2 (interleukin 13 receptor subunit alpha 2)
- ARG1 (arginase 1)
- PCNA (proliferating cell nuclear antigen)
- TUBB (tubulin beta class I)
- XPO7 (exportin 7)
- AKR1C1 (aldo-keto reductase family 1 member C1)
- FERMT1 (FERM domain containing kindlin 1)
- RIN2 (Ras and Rab interactor 2)
- FOXC1 (forkhead box C1)
- LTBP1 (latent transforming growth factor beta binding protein 1)
- APOD (apolipoprotein D)
- STMN1 (stathmin 1)
- NFATC3 (nuclear factor of activated T cells 3)
- SMC4 (structural maintenance of chromosomes 4)
- TXNIP (thioredoxin interacting protein)
- PBK (PDZ binding kinase)
- CCNA2 (cyclin A2)
- KRT5 (keratin 5)
- DEK (DEK proto-oncogene)
- OAT (ornithine aminotransferase)
- RPS11 (ribosomal protein S11)
- PLS3 (plastin 3)
- SFN (stratifin)
- TUBB4B (tubulin beta 4B class IVb)
- CSTA (cystatin A)
- LTF (lactotransferrin)
- PTPRZ1 (protein tyrosine phosphatase receptor type Z1)
- S100A7 (S100 calcium binding protein A7)
- CENPF (centromere protein F)
- FABP7 (fatty acid binding protein 7)
- TLR4 (toll like receptor 4)
- MYH11 (myosin heavy chain 11)
- PDE4D (phosphodiesterase 4D)
- SEMA3C (semaphorin 3C)
- TRIM29 (tripartite motif containing 29)
- SYNM (synemin)
- TMPO (thymopoietin)
- CEACAM6 (CEA cell adhesion molecule 6)
- RBM3 (RNA binding motif protein 3)
- ITGA6 (integrin subunit alpha 6)
- JAG1 (jagged canonical Notch ligand 1)
- HAL (histidine ammonia-lyase)
- HMGB1 (high mobility group box 1)
- IGHM (immunoglobulin heavy constant mu)
- ANOS1 (anosmin 1)
- DDX17 (DEAD-box helicase 17)
- SLIT2 (slit guidance ligand 2)
- SORL1 (sortilin related receptor 1)
- LGR4 (leucine rich repeat containing G protein-coupled receptor 4)
- GTPBP8 (GTP binding protein 8)
- COX7B (cytochrome c oxidase subunit 7B)
- POLA1 (DNA polymerase alpha 1, catalytic subunit)
- AKR1C2 (aldo-keto reductase family 1 member C2)
